Interleukin 1 Beta-0.01 mg/kg in RSA/Saline-Rat-Liver-1d
Rattus norvegicus, Enrichr library DrugMatrix

Set type: genes differentially expressed in rat or human cells and tissues after a compound
Resource: https://ntp.niehs.nih.gov/drugmatrix/

Up-regulated or higher (305):
Mrpl28, Hprt1, Psme2, Acaa2, Serpina3c, Os9, Selenoh, Uxt, Hmga2, Ndufa5, Sert1, Txn1, Amfr, Cdc50a, Dpyd, Qprt, Sephs2, Mgmt, Slc38a2, Pemt, Ephx2, Adora3, Tm9sf2, Pdk4, Rhoc,
Rarres2, Psmd2, Tmed7, Psmb4, Itih4, Cyp3a18, Fam162a, Arpc1a, Acaa1b, Fkbp11, St3gal6, Ang, Rpl39, Rbis, Sub1, Jade1, Mrpl18, Yrdc, Gdf15, Serpina10, Cbr4, Gmfg, Hspa8, Npc2, Fads2,
Acly, Pmvk, Tmem50a, Gnpnat1, Sec11c, Mgst1, Ppa1, Gsta3, Psma6, Atp6v1c1, Gstp1, Adprs, Btf3, Icam1, Decr1, Glod5, Flna, Gck, Nop9, Spcs3, Nupr1, Sparc, Clec4a3, Pla1a, Atp5f1c,
Zfp354a, Grpel1, Psmb3, Ppcs, Acsl4, Il6r, Cpt1a, Msmo1, Tgoln2, Lypla1, Arl6ip5, G0s2, Gusb, Rbbp7, Pgcka1, Acss2, Uqcc2, Sult2a1, Mat1a, Mrpl16, Ctsl, Gars1, Mfsd2a, Klf6, RGD1561181,
Gadd45a, H1f0, Hypk, Luc7l2, Cox14, Sdf2l1, Fabp1, Pkdcc, Atf3, Vdac2, Cavin3, Erlin1, Naxe, Slc25a33, Rsl1d1, Msrb1, Unc50, Rnls, Emc3, Psmd13, Pcolce, Ifrd1, Slc25a25, Txnip, Cyp51,
Rps3a, Sar1b, Arf5, Isca2, Urod, Tst, Pxmp4, Plac8, Hp, Selenof, Uso1, Cops9, S100a4, Lcn2, Etfb, Nsa2, LOC302085, Rab5if, Washc3, S100a9, Cxcl12, Cmbl, Rps10, Rpl35a, Mat2b,
Fam98a, Apoa1, Uba2, Ciao2a, Tsku, Yipf1, Rpl23, Rps20, Asgr2, Tmem254, Mrps23, Rab11a, Alb, Rdh11, Rbm10, Rnaset2, Glyatl2, Ppp1r3c, Pdia5, Snrnp25, Tars1, Dnajc15, Glul, Upb1, Ctla2a,
Uqcrh, Atp1b1, Nlgn2, Ddc, Cyp2c6, Anapc11, Eif4a1, Map2k5, Apoa2, Ppp1ca, Rpl32, Mrpl41, C18h18orf32, Timm10, Fetub, Bsg, Pts, Puf60, Hspe1, Mrpl9, C9, Uox, Grn, Nedd8, Cstb,
Mrpl53, Eef1b2, Acadvl, Clu, Rpl12, Rab17, Zfand6, Abcb11, S100a16, Psmb10, Id2, Psma5, Pfdn5, Btg2, Sds, Polr2f, Sult1e1, Orm1, Psmc2, Mrps33, Rbp1, Ccl6, Timm8a1, Ubl3, Apoa5,
Clpp, Rcl1, Mrpl15, Kdelr2, Ran, Rpsa, Ttc1, Pfdn1, Araf, Psme1, HIST1H4B, Mrpl32, Retreg1, Wfdc2, Mvd, Eif2s1, Nudt4, Bag3, Ndufs2, Mcee, RT1-Da, Chmp5, Sars1, Dus1l, Ctsh,
Cdo1, Mterf4, F10, Cyp7a1, Itm2c, Atp6v0b, Pah, RGD1565157, Plaat3, Tmem256, Rps8, Vmp1, Rps6, Ndufb8, Commd6, Pkig, Selenow, Gstt3, Rps17, Cxcl9, A2m, Smad5, Tbca, Clk4, Ndufb5,
Pfkfb1, Stac3, Bach1, Acads, Hmgcr, Pecr, Pdcd2, Aif1, Isyna1, Acadl, Bola1, Mvk, Tyrobp, Rps15, Naxd, Plbd1, Prodh2, Idi1, Ndufb11, Eif5, Rps19, Polg2, Jun, Retsat, Cd74,
Eif2s2, Tmem14c, Tceal9, Cd302, Cox7b

Down-regulated or lower (295):
Abcc2 Abcc6 Abhd14b Abhd17c Acaca Acox1 Acox2 Adh1c Adi1 Adipor2 Adtrp Agxt2 Ak3 Akr1d1 Akr7a3 Alad Aldh3a2 Anp32a Apcs Apoc1 Arap1 Arhgef19 Asgr1 Tat Atp5f1d
Atp5mc1 Atp5mc2 Atp5mc3 Atp5pb Atrn Azgp1 Brd2 Bri3 C13h1orf115 C17h6orf62-ps1 C3 C4bpa Ca3 Canx Cbs Ccdc47 Cd63 Cdc42 Cdip1 Ceacam1 Cebpa Cela1 Cept1 Ces1c Cfi
Cfl1 Chka Cideb Cmpk1 Coa5 Comt Cox5a Cp Cpb2 Cpd Cpq Creg1 Crot Csad Ctbp1 Ctdsp1 Cth Ctsc Cuta Cxxc5 Cyp1a2 Cyp2a2 Cyp2c11 Cyp2c22 Cyp2e1
Cyp2f4 Cyp3a23-3a1 Dab2ip Dcxr Ddx6 Depp1 Dhrs3 Dhtkd1 Dio1 Dmac1 Dmgdh Dpys Dstn Dusp2 Ebp Echs1 Eci3 Eef2 Ei24 Emc10 Enpp1 Enpp2 Ephx1 Esd Ethe1
Fabp7 Fads1 Fah Fbp1 Fmo1 Fmo5 Ftcd Fth1 Furin G6pc1 Gamt Gc Gckr Gdi2 Gjb1 Gk Gls2 Gne Gnmt Gsta2 Gstm1 Hacl1 Hal Hao2 Hectd1
Helz2 Hhex Hibadh Hnrnpm Hoga1 Hrg Hsd17b2 Hsd3b7 Hspa5 Il1rap Il6st Insig2 Irf2bpl Itih3 Kcna2 Khk Pnp Kynu Lamp2 Larp4b Lcat Ldha Ldhal1 Litaf Lman1
LOC100125365 LOC120102456 LOC685548 Lypla2 Lyve1 Maf Magt1 Maob Mpc1 Mpp1 Mpst Mrfap1 Mrps5 Mst1 Mtarc1 Myh9 Ndufb10 Ndufs7 Net1 Nfe2l2 Nfib Nherf1 Ninj1 Nipsnap3a Nit2
Nnt Notch2 Nptxr Nr3c1 Nrep Nt5e Oaf Olr59 Osgin1 Otc Oxa1l P4hb Pabir1 Papss2 Pck1 Pdia3 Pdia4 Pdk2 Perp Pgam1 Pgap6 Pgk1 Pgls Pgrmc1 Pigr
Pklr Plbd2 Plekhb1 Plg Plk2 Plpp3 Pnrc1 Pon1 Pon2 Popdc2 Ppif Ppp2ca Ppp2r1b Prdx1 Prkab1 Proc Prodh1 Prph Psma1 Psmg1 Pttg1ip R3hdm2 Rad23b Rbpms2 Rcbtb2
RGD1309362 RGD1564906 RGD1565889 Rida Rnase4 Rnasek Rnf10 Rnf130 Rpl10a Rpl6 Rps11 Rrp7a Sc5d Sdcbp Sec11a Selenbp1 Selenoi Serpina11 Serpina3m Serpina3n Serpind1 Shb Shfl Slc10a1 Slc16a1
Slc22a1 Slc25a10 Slc25a3 Slc25a30 Slc2a2 Slc37a4 Slc38a3 Smim14 Smpd1 Snx24 Snx3 Socs2 Sod1 Sorbs2 Stard10 Stard7 Stradb Sult1a1 SULT1C1 Sypl1 Taldo1 Tent2 Tln1 Tm4sf4 Tmbim6
Tmed2 Tmem176a Tnfsf12 Tob2 Tpt1 Tram1 Trim28 Tubb4b Ube2b Ubqln1 Ugt2b15 Urah Vkorc1 Vtn Wbp1l Wbp2 Xylb Ybx3 Zfp36l1 Znrf1
